Organism: Homo sapiens
Source: Harmonizome dataset NIBR DRUG-seq U2OS MoA Box Gene Expression Profiles
Set type: drug perturbation
Association: gene-drug perturbation associations by differential expression of gene following drug perturbation
Measurement: gene expression by RNA-seq

Increased expression (18):
TIMM8B RPS18 MYL2 RPLP2 MYL6 LSM7 RPL18A RPS28 SPCS1 PPIC SLC6A3 RPS16 PAXX RPS15 WDR46 TLCD1 ATP5ME RPL36A-HNRNPH2

Decreased expression (4):
- ATXN1L (ataxin 1 like)
- SCMH1 (Scm polycomb group protein homolog 1)
- ABCB9 (ATP binding cassette subfamily B member 9)
- RNF19B (ring finger protein 19B)

Gene set: AE-42-HT01_10uM
Dose=10uM, Ibudilast, Mediator Release Inhibitors;Leukotriene CysLT1 (LTD4) Antagonists;Phosphodiesterase Inhibitors;TLR4 (LPS) Receptor Antagonists targeting PDE4A, PDE4B, PDE4C, PDE4D, TLR4, CYSLTR1 (Novartis, 3671)
Link: https://pubchem.ncbi.nlm.nih.gov/compound/3671
